# CPC004 HCC515 24H-betamethasone acetate-10.0

Organism: Homo sapiens
Source: Enrichr library LINCS L1000 Chem Pert
Set type: genes differentially expressed after treatment with a drug or compound
Resource: https://clue.io/

Up-regulated or higher (90):
- ABCA4 (ATP binding cassette subfamily A member 4)
- ABHD2 (abhydrolase domain containing 2, acylglycerol lipase)
- ACAA2 (acetyl-CoA acyltransferase 2)
- ADCY9 (adenylate cyclase 9)
- ADGRG1 (adhesion G protein-coupled receptor G1)
- ADH5 (alcohol dehydrogenase 5 (class III), chi polypeptide)
- ADRA1A (adrenoceptor alpha 1A)
- ADRA2A (adrenoceptor alpha 2A)
- ADRA2B (adrenoceptor alpha 2B)
- AGO2 (argonaute RISC catalytic component 2)
- AGPAT5 (1-acylglycerol-3-phosphate O-acyltransferase 5)
- AHNAK (AHNAK nucleoprotein)
- APEH (acylaminoacyl-peptide hydrolase)
- APOBEC3A (apolipoprotein B mRNA editing enzyme catalytic subunit 3A)
- ARFIP1 (ARF interacting protein 1)
- ARID5B (AT-rich interaction domain 5B)
- ASIC2 (acid sensing ion channel subunit 2)
- ATP2C1 (ATPase secretory pathway Ca2+ transporting 1)
- ATP6V0E1 (ATPase H+ transporting V0 subunit e1)
- ATXN10 (ataxin 10)
- BBS4 (Bardet-Biedl syndrome 4)
- BCL6 (BCL6 transcription repressor)
- BTBD2 (BTB domain containing 2)
- BTF3P11 (basic transcription factor 3 pseudogene 11)
- BUB1 (BUB1 mitotic checkpoint serine/threonine kinase)
- C11orf71 (chromosome 11 open reading frame 71)
- C14orf93 (chromosome 14 open reading frame 93)
- C1QA (complement C1q A chain)
- C1QB (complement C1q B chain)
- CACNA1I (calcium voltage-gated channel subunit alpha1 I)
- CALCB (calcitonin related polypeptide beta)
- CCL18 (C-C motif chemokine ligand 18)
- CERS4 (ceramide synthase 4)
- CLSTN3 (calsyntenin 3)
- CYP1A2 (cytochrome P450 family 1 subfamily A member 2)
- CYTH1 (cytohesin 1)
- DBP (D-box binding PAR bZIP transcription factor)
- DNAJA2 (DnaJ heat shock protein family (Hsp40) member A2)
- DUT (deoxyuridine triphosphatase)
- EDA (ectodysplasin A)
- EDA2R (ectodysplasin A2 receptor)
- EHD2 (EH domain containing 2)
- EPB41L3 (erythrocyte membrane protein band 4.1 like 3)
- EPS15 (epidermal growth factor receptor pathway substrate 15)
- EPS8L1 (EPS8 signaling adaptor L1)
- ESR1 (estrogen receptor 1)
- ETF1 (eukaryotic translation termination factor 1)
- EXO5 (exonuclease 5)
- FBXO9 (F-box protein 9)
- FKBP1A (FKBP prolyl isomerase 1A)
- FRMPD1 (FERM and PDZ domain containing 1)
- GIT2 (GIT ArfGAP 2)
- GLP2R (glucagon like peptide 2 receptor)
- GNB1L (G protein subunit beta 1 like)
- GOLGA1 (golgin A1)
- GPATCH1 (G-patch domain containing 1)
- GTF2H2B (general transcription factor IIH subunit 2B (pseudogene))
- HNRNPH2 (heterogeneous nuclear ribonucleoprotein H2)
- IFNA2 (interferon alpha 2)
- IFRD2 (interferon related developmental regulator 2)
- IL16 (interleukin 16)
- INF2 (inverted formin 2)
- ING1 (inhibitor of growth family member 1)
- INVS (inversin)
- ITGA6 (integrin subunit alpha 6)
- ITGA8 (integrin subunit alpha 8)
- ITPKC (inositol-trisphosphate 3-kinase C)
- KIF1B (kinesin family member 1B)
- LAP3 (leucine aminopeptidase 3)
- LGI1 (leucine rich glioma inactivated 1)
- MSX1 (msh homeobox 1)
- NCK2 (NCK adaptor protein 2)
- NPEPL1 (aminopeptidase like 1)
- NPHP4 (nephrocystin 4)
- NPY (neuropeptide Y)
- PHKB (phosphorylase kinase regulatory subunit beta)
- PKLR (pyruvate kinase L/R)
- PPIL2 (peptidylprolyl isomerase like 2)
- REEP4 (receptor accessory protein 4)
- SHTN1 (shootin 1)
- SMNDC1 (survival motor neuron domain containing 1)
- STUM (stum, mechanosensory transduction mediator homolog)
- TBC1D1 (TBC1 domain family member 1)
- TRIM13 (tripartite motif containing 13)
- TRPM3 (transient receptor potential cation channel subfamily M member 3)
- WASHC3 (WASH complex subunit 3)
- WIPF2 (WAS/WASL interacting protein family member 2)
- WNT7A (Wnt family member 7A)
- WSB2 (WD repeat and SOCS box containing 2)
- ZNF148 (zinc finger protein 148)

Down-regulated or lower (119):
- ACSBG1 (acyl-CoA synthetase bubblegum family member 1)
- ACYP2 (acylphosphatase 2)
- ADAM23 (ADAM metallopeptidase domain 23)
- ADAMTS7 (ADAM metallopeptidase with thrombospondin type 1 motif 7)
- ADCK2 (aarF domain containing kinase 2)
- ADI1 (acireductone dioxygenase 1)
- ADK (adenosine kinase)
- ALDH3A2 (aldehyde dehydrogenase 3 family member A2)
- ALDH9A1 (aldehyde dehydrogenase 9 family member A1)
- ALDOA (aldolase, fructose-bisphosphate A)
- ALX3 (ALX homeobox 3)
- AMIGO2 (adhesion molecule with Ig like domain 2)
- ANKRA2 (ankyrin repeat family A member 2)
- API5 (apoptosis inhibitor 5)
- ARHGAP35 (Rho GTPase activating protein 35)
- ARL2BP (ARF like GTPase 2 binding protein)
- ARL3 (ARF like GTPase 3)
- ART3 (ADP-ribosyltransferase 3 (inactive))
- ATP6V0D1 (ATPase H+ transporting V0 subunit d1)
- ATP6V0E1 (ATPase H+ transporting V0 subunit e1)
- ATRX (ATRX chromatin remodeler)
- ATXN2L (ataxin 2 like)
- BABAM2 (BRISC and BRCA1 A complex member 2)
- BCAP29 (B cell receptor associated protein 29)
- BCAT1 (branched chain amino acid transaminase 1)
- BCLAF1 (BCL2 associated transcription factor 1)
- BET1 (Bet1 golgi vesicular membrane trafficking protein)
- BHMT2 (betaine--homocysteine S-methyltransferase 2)
- BLZF1 (basic leucine zipper nuclear factor 1)
- BOP1 (BOP1 ribosomal biogenesis factor)
- CA14 (carbonic anhydrase 14)
- CACYBP (calcyclin binding protein)
- CADM4 (cell adhesion molecule 4)
- CALU (calumenin)
- CALY (calcyon neuron specific vesicular protein)
- CARMIL1 (capping protein regulator and myosin 1 linker 1)
- CASP10 (caspase 10)
- CCDC33 (coiled-coil domain containing 33)
- CCDC40 (coiled-coil domain 40 molecular ruler complex subunit)
- CD36 (CD36 molecule (CD36 blood group))
- CDHR1 (cadherin related family member 1)
- CDKN2D (cyclin dependent kinase inhibitor 2D)
- CHN2 (chimerin 2)
- CHRNA4 (cholinergic receptor nicotinic alpha 4 subunit)
- CIB2 (calcium and integrin binding family member 2)
- CLCN7 (Cl-/H+ antiporter 7)
- CLEC1B (C-type lectin domain family 1 member B)
- CLEC4M (C-type lectin domain family 4 member M)
- CLN8 (CLN8 transmembrane ER and ERGIC protein)
- CMAS (cytidine monophosphate N-acetylneuraminic acid synthetase)
- COL10A1 (collagen type X alpha 1 chain)
- COL11A1 (collagen type XI alpha 1 chain)
- COX7A2 (cytochrome c oxidase subunit 7A2)
- CPNE6 (copine 6)
- CRB1 (crumbs cell polarity complex component 1)
- CREB1 (cAMP responsive element binding protein 1)
- CREM (cAMP responsive element modulator)
- CTTN (cortactin)
- CXCL2 (C-X-C motif chemokine ligand 2)
- CYP3A43 (cytochrome P450 family 3 subfamily A member 43)
- CYSLTR2 (cysteinyl leukotriene receptor 2)
- DAXX (death domain associated protein)
- DCP1A (decapping mRNA 1A)
- DHRS2 (dehydrogenase/reductase 2)
- DKC1 (dyskerin pseudouridine synthase 1)
- DOCK5 (dedicator of cytokinesis 5)
- DPT (dermatopontin)
- DPYD (dihydropyrimidine dehydrogenase)
- DTX2 (deltex E3 ubiquitin ligase 2)
- EHD3 (EH domain containing 3)
- EPHB1 (EPH receptor B1)
- ERLIN1 (ER lipid raft associated 1)
- ERVMER34-1 (endogenous retrovirus group MER34 member 1, envelope)
- FBXO38 (F-box protein 38)
- GAPDH (glyceraldehyde-3-phosphate dehydrogenase)
- GFI1B (growth factor independent 1B transcriptional repressor)
- GOLGA2 (golgin A2)
- GPATCH3 (G-patch domain containing 3)
- GPR161 (G protein-coupled receptor 161)
- HFE (homeostatic iron regulator)
- HNRNPL (heterogeneous nuclear ribonucleoprotein L)
- INHBE (inhibin subunit beta E)
- ITGB5 (integrin subunit beta 5)
- KNOP1 (lysine rich nucleolar protein 1)
- LYRM1 (LYR motif containing 1)
- MAPK13 (mitogen-activated protein kinase 13)
- MELK (maternal embryonic leucine zipper kinase)
- NENF (neudesin neurotrophic factor)
- NOSIP (nitric oxide synthase interacting protein)
- NQO1 (NAD(P)H quinone dehydrogenase 1)
- NR1H2 (nuclear receptor subfamily 1 group H member 2)
- NR3C1 (nuclear receptor subfamily 3 group C member 1)
- NRCAM (neuronal cell adhesion molecule)
- PIGB (phosphatidylinositol glycan anchor biosynthesis class B)
- PMS2P5 (PMS1 homolog 2, mismatch repair system component pseudogene 5)
- PPWD1 (peptidylprolyl isomerase domain and WD repeat containing 1)
- PUF60 (poly(U) binding splicing factor 60)
- PXN (paxillin)
- RAC2 (Rac family small GTPase 2)
- RFNG (RFNG O-fucosylpeptide 3-beta-N-acetylglucosaminyltransferase)
- RPN1 (ribophorin I)
- SH3BP5 (SH3 domain binding protein 5)
- SLC37A4 (solute carrier family 37 member 4)
- SNHG20 (small nucleolar RNA host gene 20)
- SPR (sepiapterin reductase)
- ST6GALNAC2 (ST6 N-acetylgalactosaminide alpha-2,6-sialyltransferase 2)
- TCERG1 (transcription elongation regulator 1)
- TFAP2A (transcription factor AP-2 alpha)
- TOR1A (torsin family 1 member A)
- TP53 (tumor protein p53)
- TRAPPC6A (trafficking protein particle complex subunit 6A)
- XBP1 (X-box binding protein 1)
- ZNF783 (zinc finger protein 783)
- ZNF787 (zinc finger protein 787)
- ZNF79 (zinc finger protein 79)
- ZNHIT2 (zinc finger HIT-type containing 2)
- ZNHIT3 (zinc finger HIT-type containing 3)
- ZNHIT6 (zinc finger HIT-type containing 6)
- ZSCAN12 (zinc finger and SCAN domain containing 12)
